# haloperidol-1185

Organism: Homo sapiens
Source: Harmonizome dataset CMAP Signatures of Differentially Expressed Genes for Small Molecules
Set type: small molecule perturbation
Association: gene-small molecule associations by differential expression of gene following small molecule perturbation
Measurement: gene expression by microarray

Increased expression (100):
ALDH3A2, APP, AREG, ATG10, BAK1, BIRC3, BTG2, CASP9, CDH6, CDK3, CEP162, COMMD10, COMT, CPT1A, CSTF2T, DKK2, DNAJB12, DNAJB5, DNAJC1, DNAL4, DTNA, EIF1, EPB41L2, EPHX1, EXD3,
EXOC5, FHL3, FOXG1, GAD2, GHRHR, GK3, GPATCH3, GSK3A, HINFP, ICAM2, ICOSLG, IL18, IMPDH1, INPP5K, IQCC, KIAA0753, LAMP1, MAP7D3, MAPK8IP3, MDFIC, MED6, MFSD11, MICOS10P1, MRNIP, MST1,
MTHFR, MYL4, NDE1, NEFH, NINJ2, NRN1, NTSR1, PAK4, PCM1, PHTF2, PIGO, PIP5K1A, PLEKHM1, PPFIA1, PPP1R3C, PPP2R1B, PSEN1, PTP4A3, PYHIN1, RALGAPA1, RALGAPB, RHOBTB3, RIMS2, RIN1, RND1,
RNF25, RPL35A, S1PR4, SCGB2A2, SFI1, SH2B2, SH3BP2, SHPK, SLC37A4, SPN, SPTAN1, SS18, ST6GALNAC4, STK38L, STS, SULT1A2, TAF15, TEX261, TMEM231, TMT1A, TNS1, TPP1, TRAPPC13, TRMT9B, TUFT1

Decreased expression (99):
CDR2L, FKBPL, KLHL28, TMEM158, ZMAT3, DDX60, NSUN6, SLC4A2, ACTR8, PARG, IL4R, TGM5, MICALL2, TXLNG, AKTIP, RNF144A, CD1D, RPS6KA4, APOBR, WWC2, CCT6B, NSMF, BTBD3, CTAGE9, ANKRD13C-DT,
DEF6, ENO2, FBRS, TMOD3, SPR, ITPKB, FBXL7, DHRS3, KLF13, FANCC, POTEKP, ZNF701, ZDHHC18, EFL1, FAAP100, MRGBP, BICRA, MAPKBP1, ECM1, LAX1, TBX19, ZNF302, PAK1, RPAP1, PIM1,
ZNF623, RNASEL, CCDC25, NPIPB3, TBCCD1, ZSCAN5A, GNA12, SLC38A12, KCNK5, ZCWPW1, SLC50A1, PRKCZ, HERC6, TRIM58, FOXJ2, DNASE1L1, USP20, ITGAX, DYRK3, PPP6R3, STBD1, ERN2, TMEM209, RSPH14, CUL9,
LTB, ELP6, FAM184A, KPTN, SLC19A2, PDGFD, PIP5K1C, RAB3IL1, CHML, POMT1, MXD3, DEAF1, PPP4R3B, STAG3, NT5E, NAA80, VPS33A, UBAP1, DTX4, DDN, ZBTB44, AEN, JMJD4, CLSPN
